Set: ENC1
Species: Homo sapiens
Database: Harmonizome dataset LINCS L1000 CMAP CRISPR Knockout Consensus Signatures
Description: ectodermal-neural cortex 1 (with BTB domain). This gene encodes a member of the kelch-related family of actin-binding proteins. The encoded protein plays a role in the oxidative stress response as a regulator of the transcription factor Nrf2, and expression of this gene may play a role in malignant transformation. Alternatively spliced transcript variants encoding multiple isoforms have been observed for this gene. [provided by RefSeq, Feb 2012] (NCBI Entrez Gene Database, 8507)
Link: https://ncbi.nlm.nih.gov/gene/8507
Set type: gene perturbation
Association: gene-gene associations by differential expression of gene A following perturbation of gene B
Measurement: gene expression by L1000 assay

Increased expression (247):
RPS4Y1, TMEM158, EIF1AY, KDM5D, METRN, SLC5A6, ZBTB18, DCXR, FASN, LTF, DNAJA3, RAPSN, SLC6A8, CDC20, OLFM4, DGKZ, TNC, AHSP, IDH2, TARP, STXBP2, NFATC3, CCNF, CD320, SNCA,
AKR7A2, BIRC5, GLB1L2, DDX3Y, SLC37A4, CCL5, FOXM1, SDC1, PRC1, CRYM, ANOS1, TIMM22, SERPINF1, MMP9, CYP1B1, HBD, ALDH4A1, PRR5, LBR, NEBL, TECR, ALAS2, JCHAIN, FADS1, NPIPB3,
VCAM1, ANXA6, PRDX2, EMP3, COG7, H1-0, IL7R, LTBP2, FGFR3, LMNB2, SEMA4C, NAV2, SMTN, RXRA, LMO3, YKT6, NCAPD3, MAD2L1, ISYNA1, F12, PCP4, PON3, KIF18B, TRAPPC3, MACROD1,
RPA1, SFTPA2, NT5DC2, INTS1, COPS7A, HEY1, BTBD2, HADHA, ZNF274, MYBL1, PFKM, P4HB, SLC4A1, TPSAB1, UAP1, NME4, RAD23B, TRIB2, CSGALNACT1, RRM2, TENT5C, ABCB6, ABCC4, TGFB1, XCL1,
CDCA4, FN1, COCH, CENPU, REG3A, GPD1L, NPY, THAP7, HMGB2, DHCR7, AZU1, APOD, G6PD, CA2, QTRT1, PRPF19, DLGAP5, ZBTB20, ADAM9, KLF6, L1CAM, PAN2, TK1, MMP12, KIF20A,
CXCL9, ATP6V1D, GNA11, NRGN, ARPP19, CCDC92, GTSE1, CD8A, BNIP3, SRGN, HTRA1, CRIP2, FEN1, RGCC, RNASE2, MATN2, CCDC47, HSPB8, EEF1A2, NKG7, TBC1D16, CADPS2, PENK, FBXO11, RLIG1,
RCAN1, SREBF2, SCD5, ARNT2, SLC2A4RG, GALNT10, SPCS3, POSTN, CAMP, CADM1, CST7, DPM3, CLGN, RPA3, KHK, NEK2, PACSIN2, ERI2, PEX6, PSPH, IPO13, EIF3B, CCNB2, VARS1, SPRED2,
EIF5, PBX3, NETO2, AKR1B1, NUDT1, CAD, SUB1, TMEM106C, MSMO1, KIF4A, BSCL2, TM7SF2, USP9Y, ICMT, APOBEC3B, MIOS, EFHD2, CEP15, SUV39H1, CYP51A1, EPB42, PCGF2, SGK1, SPON2, PRRC2A,
S100A9, MLPH, HOXB6, HMBS, INHBB, KIF15, ACP3, NTS, HAL, ARHGEF9, GTPBP1, GATAD2A, AMD1, EML3, MCM6, DCAF15, NELFB, SLC7A8, TMEM106B, GCAT, SLC25A1, HOXB5, C1orf56, RUFY3, CD36,
STMN2, MBOAT7, CXCL12, PIMREG, TOP2A, INTS15, WASF1, C1orf115, SELENBP1, TGFB1I1, ACTN1, TMEM38B, PYCR1, DES, TFF1, ENO2, KCNMB1, CALML5, SKP2, GATA2, PCLO, GMNN

Decreased expression (230):
IFI27 HSPA1A ATF3 GNAS TM4SF1 IFIT1 IFI44L XIC MX1 CXCL8 IFI6 ISG15 SSBP2 CLEC2B CDKN1A SLPI CD55 GAB2 DEFB1 LCN2 CYP4B1 MVP EGR2 KLF4 ADM
OAS1 AKR1C2 DDX21 HSPA6 AKR1C3 IFI44 SMC1A F2RL1 TENT5A FLRT3 CCN2 TNFSF10 TRIM22 SAMD9 S100A8 KLK10 PMAIP1 MAP7 OAS2 MYOF EMP1 IFIT3 SPATS2L EGR1 ABCG1
HSPD1 LAMP3 OAS3 MIR22HG GATA6 RBMS1 TFPI2 ZMAT3 SLC7A11 POLDIP2 DNAJA1 MCL1 GLRX NFKBIA RIGI SERPINA5 RELB MCM2 CLIC5 MAN2A1 HSP90AA1 FILIP1L TOX CNTN1 ATP9A
PERP IFI16 TSPAN8 PTHLH PPP1R15A RFTN1 IL6ST HBEGF STAT3 MYO1B ARHGEF3 SP110 OPTN ELL2 S100A10 SERPINA3 GUSBP3 HMOX1 GALNT1 TNFAIP3 ABLIM1 FKBP11 BTBD3 AKR1B10 EIF2S3
TXNIP IKZF1 FOLR1 CXCL1 REG1A UBE2L6 CXADR AQP3 GPR37 TIPARP SFRP4 MX2 EGFL6 MRPL18 LAMB3 LAMA2 ASS1 BMP2 TACSTD2 LEPROT SERPINB2 HSPE1 GASK1B CTTN RRAD
COQ8A NT5C2 GPC3 BCAS1 HERC6 RNF167 MAGEA1 DKK1 PSMB8 IFITM2 OXA1L LGALS3BP CDA MECOM SP100 ADAM10 AGPS IGFBP6 SERPINE2 BEX4 NR4A2 GPRC5A PODXL PRNP DYNC1I2
CRK HSPH1 DYNLL1 CXCL5 KLK11 SLC6A14 YIPF5 CFI FOSB DIPK1A MGLL DOCK9 SS18 PLAU ZKSCAN1 HOPX EIF2S2 STC1 TCIM CLNS1A ITGA6 KRT14 FHL2 EPB41L3 PIEZO2
TMEM230 AKR1C1 TCP1 ATP6V0E1 MNAT1 TRAM1 SERINC3 SERPINB1 BAMBI NSA2 P4HA2 NCOA3 PHF11 IGLL1 HACD1 IRF7 SMAD7 ADIRF CEBPA EXOC5 ZFP36 EFNB2 DUSP4 PEG10 ZDHHC11
CTSC FABP5 H2AC6 KLK5 IGF2BP3 ZNF281 OPHN1 CD9 MAGEA4 BAG3 ISG20 KRT19 CXCL2 MMP7 VDAC2 ACKR3 FUT8 IGF1R SHTN1 SPRR3 FMO2 MAP1LC3B RETREG1 WFDC2 TAP1
DNAJB6 ANXA3 CIAO2B IFIH1 RTP4
